RP11-473M20.14-ASO_G0263072_02-DEGs
Homo sapiens, Enrichr library FANTOM6 lncRNA KD DEGs

Set type: genes differentially expressed after knockdown, knockout, mutation or overexpression of the named gene
Resource: https://fantom.gsc.riken.jp/6/

Up-regulated or higher (632):
PEX11A, ZDBF2, ZP3, BYSL, TXLNGY, F10, LIPT2-AS1, TYMSOS, KIF3A, DICER1, ERICH5, PNMA8A, CYP2U1, CKB, TFDP2, SLC2A8, PAIP2B, TUFT1, EPHA2, BCAM, AEN, DHX40, GCC1, ZFAND2A-DT, TMEM170B,
CYP2S1, BTG2, NCOA7, HVCN1, LYRM9, TMEM121, BBS10, COQ8A, KAT2A, RNASET2, RAB3A, TMEM186, CMTR2, NUDT7, METAP1D, ZNF594, ZNF57, IFIT1, DLX2, APLP1, FKBP4, LOC100505715, TMEM102, FAM187A, SWSAP1,
ZNF287, PRICKLE3, ADAP2, PHF7, SNHG19, PEX1, PORCN, LINC02610, MTX3, VWA5A, ATP6V1G2, HOTAIRM1, ADA, CORO6, ZNF304, S100A3, ZNF737, SLC9A5, HSPA4L, LRRC37A5P, ZNF415, PPP1R26-AS1, LRRC8E, SEMA3B, KIF21A,
MDM2, MEST, ZNF709, PICK1, PRICKLE1, HSPD1, BAK1, SYCE1L, ZNF596, FAM50B, ACOX2, PFN4, PPME1, ZNF554, LAGE3, CYB5D1, MIR5588, CLUHP3, UGCG, HSBP1L1, ORAI3, GAMT, MRS2, MCRIP2, ZNF385A,
PLCXD2, RNF44, BEX1, BCDIN3D, ABHD8, LOC124902718, SPATA20, EPS8L2, FABP5, FBXL8, CCND3, IRX1, ZNF567-DT, ACER2, GLI4, HIP1R, LINC00665, STARD10, RNASEL, PEX12, THNSL1, AGRN, HOXA6, TNFRSF10C, ZNF813,
ZNF563, C5orf63, ZNF296, OAZ3, SYCP2, CDKN1A, JMJD1C-AS1, ZNF404, SENP8, DECR2, BNIP3, NT5M, HOTAIR, ZNF442, TEAD4, KRT7, NETO1-DT, MESP1, NOL3, B3GALT9, IFT70A, ZNF691, TNNC1, ZNF433, CSTF2T,
CLIP3, ZNF439, CNFN, RASSF7, MRNIP, MGARP, OXLD1, RCOR2, URB1-DT, IFIT2, BLTP3A, FAM162A, PARD6B, DMAC1, ASAH2B, ZNF181, ZNF253, TNNT1, EID2, ANO7, C1orf115, ISYNA1, SYNGR2, LYPD6, ZNF552,
TRAF4, AMIGO1, ABCF2, ZNF329, PLK2, ZSWIM3, STT3A-AS1, SYNPO, CENPV, YTHDF3-DT, NOCT, MIR1915HG, TRIM61, ZNF625, MIR1915, CSKMT, POLB, TNFRSF10B, ELMOD1, MKS1, KICS2, RGS14, NR1H3, KLHDC9, FLVCR2,
AKAP1, C1GALT1C1L, MYCBPAP, SLC22A5, TSLIG2, GCA, STEAP2, LCA5, ABCA3, NAGPA, GFER, ZNF682, FBXO6, DNAJC27-AS1, AP1S3, CCDC69, OCIAD2, PEX5, LINC01003, SLC12A9-AS1, MRPL50, EGFL7, NPAS1, TMEM91, RPL11P1,
SLC25A24, BMP4, ZNF416, RAB11FIP1, RABGGTA, CYP2R1, YOD1, RN7SL521P, AASDHPPT, SLC30A1, COA5, UQCC6, ACADS, ISOC1, PPID, LINC02210, PARP16, ZSCAN18, RGS19, ZNF397, SNORA57, PIP4K2C, EXPH5, ABCA7, TRAM1L1,
SPINT2, ZKSCAN2, ZNF862, DNAAF19, ARHGEF5, AP1G2, EPB41L5, LIPT2, THRA, ZNF419, GSTZ1, PLAAT3, PPCS, SLC25A4, PPIL6, LY6S-AS1, PFKFB2, RNF144B, LOC124900254, RSPH3, TWNK, SLC25A30, MHENCR, FAM217B, SLFN12,
ZNF337, FANCE, PPP3CA-DT, HAGH, PLEKHA8, CYTH3, ZNF784, IARS2, MKNK2, SMYD5, SDSL, EHHADH, EXOC8, ZNF286A, CHRNB1, SPR, MIR4664, CCDC43, POLG2, RASL11A, RAB20, CFD, IDH1-AS1, ZBTB43, MIR3936HG,
MRPL36, LINC01410, FAHD2B, COIL, EIF4A2, PHOSPHO2-KLHL23, IGBP1, FOXD2, MPP2, ELOVL4, FAM241B, SERPINB9, TMEM38A, RHOF, CLCN4, PIERCE2, LOC124901151, KTN1-AS1, PIM2, EEF1A2, RHOBTB1, CNBD2, SDHAP3, ZNF20, MATCAP2,
ULK3, NCBP2AS2, SOX6, PIDD1, UNC119, CCDC24, DIS3L, SACK1H, SLC34A3, TLR4, ZNF790, THAP8, SLC46A1, MAGEE1, IP6K3, GCAWKR, SPIRE2, SPIN2B, TGIF2-RAB5IF, LINC03011, HOXA3, RWDD2A, NMNAT1, PRRT1, PKP3,
DBNDD1, HDAC4-AS1, DLL3, CFAP68, TINAGL1, ORC2, MRPS33, MPV17L, ZNF677, ZNF391, HSD11B1L, COMTD1, DDX51, ZDHHC8BP, RPS6KA1, FBXO27, RNF32, C11orf71, MINCR, GSPT2, RNF32-DT, RPL17-C18orf32, KBTBD6, NLK, ZBTB39,
RBM33-DT, STXBP2, TRIDDENT, SELENBP1, LYPD6B, NINJ1, VMAC, CCDC117, FSD1, SMIM1, HDDC2, EZH1, CELSR2, CHAMP1, TENT5B, MCCC2, LDOC1, EDRF1-DT, ACSS3, TMEM192, SESN1, INKA2, ANAPC16, PPP1R3B, LGALSL,
SDHAF1, ZDHHC23, OTUD3, MRI1, C16orf95-DT, RNF215, NPL, OLR1, PNPLA3, NUDT14, PM20D2, ADGRL2, FGF11, BRWD3, LACTB2, SBNO1-AS1, IQCH-AS1, ADCK2, NEK8, ZNF33B, UQCC5, SLC2A11, BRI3BP, SLC16A4, TMCC1-DT,
DNAL4, C1orf122, GVQW3, ME2, ZC3HAV1L, ISCA1, FBXO2, ZNF302, RAB3IP, ADISSP, GTF2B, MTF1, ZNF440, SERPINB1, PIK3CD-AS2, ANKEF1, TIGD7, SLC16A14, PRKCQ-AS1, PHLDB3, GPD1L, PARP6, TMEM30A-DT, ZFP3, HDHD3,
CCDC9B, PARD6G-AS1, VPS37D, DDX3Y, RPL13AP20, C8orf58, CEBPD, HSF4, SLC25A15, FZD3, EAF1, SPAG1, TXNRD3, LOC105373383, OSBPL7, SIK1, LINC01023, CRY1, COSMOC, ZNF582, PTCH1, CALHM6, ERICH2, ZNF670-ZNF695, EID2B,
PNMA8B, NOXA1, ZNF626, LOC344065, ALS2CL, SCARB1, RDH14, YDJC, CLCN2, BBS2, DICER1-AS1, RINL, TESMIN, DENND2D, RGL3, ZNF600, IL18, EI24, C5orf22, YRDC, ZNF778, ASRGL1, CACFD1, ABHD14A, MAPKAPK5-AS1,
GPR155, ETAA1, FAXC, CREB3L4, ALDH5A1, ATP6V1G2-DDX39B, PIERCE1, TGIF2, MUC12-AS1, LOC375196, ZNF425, ENGASE, TSPYL4, KRT18, KPNA5, ZNF483, AS3MT, ANKRD46, RBM24, NTPCR, ZFP82, HOOK2, TTC12, FAM174A, SLC12A7,
BAIAP2L1, ALKBH2, OSER1-DT, TGFBRAP1, POLR1D, GALK1, NOL4L, FKBP1B, ZNF671, CHD1-DT, TLCD5, C12orf76, ZNF14, BCL2L11, MYEF2, TKFC, KBTBD7, ASB13, ZNF268, HINT3, DHRS4, KIF27, SLC4A3, ZBED8L, ALKBH4,
ZNF317, HOXA7, GCHFR, TM7SF2, CHCHD4, NME3, PLEKHG3, MICU3, RBAK, CMBL, THBS4, DEF6, SNORD60, SALL2, RHOD, APBB3, MAP4K3-DT, ORC4, TMEM177, TP53TG1, VAMP8, CTSF, ZNF606, TYSND1, AZIN2,
LINC02381, CCNE1, ARVCF, TRIAP1, BMS1P4-AGAP5, CDC42EP5, NOB1, ZNF524, RPP25L, PRPF38A, DHRS1, UBXN1, ZNF74, FAM221A, LINC02043, OXSM, RHPN2, C17orf58, RBM48, PKD1L2, LOC105376805, FRAT1, ZNF583, ZNF615, EXOSC5,
GRTP1, POLR2A, FN3K, SVIP, SMG8, YTHDF1, LPAR2, MRPS26, LARP4, MAGEF1, MT1E, INPP5J, KCNG1, RAB29, PDCD6IP-DT, ZNF334, ISG15, APLN, BRIX1, SNAPC1, CTDP1-DT, PODNL1, FUCA1, THNSL2, MARS2,
ELAC1, PCBD1, VWA1, LINC02844, TRAPPC6A, ZNF836, ZNF850

Down-regulated or lower (1261):
AADAT, AAK1, ABCC1, ABCC3, ABCC4, ABI2, ABI3BP, ABLIM1, ABLIM3, ACADSB, ACE, ACER3, ACKR3, ACP3, ACTN1, ADAM10, ADAM12, ADAM8, ADAMTS12, ADAMTS14, ADAMTS2, ADAMTS4, ADAMTS6, ADAMTSL1, ADCY3,
ADRA1D, AFAP1, AFAP1L1, AFG2A, AGAP1, AGO3, AHCYL2, AJAP1, AK5, AKAP13, AKR1C1, AKR1E2, ALDH1A2, ALDH1L2, ALDH3B1, ALMS1, ALPK1, ALPK2, ALS2, AMBRA1, ANGPT1, ANK1, ANKH, ANKIB1, ANKRD12,
ANKRD13C-DT, ANKRD26, ANO10, ANTXR1, ANTXR2, ANXA2, AP2B1, APBA1, APBA2, APCDD1L, APCDD1L-DT, APEX2, APOOL, APP, AR, ARFGAP1, ARFGEF1, ARHGAP10, ARHGAP11A, ARHGAP18, ARHGAP22, ARHGAP24, ARHGAP31, ARHGAP6, ARHGEF12,
ARHGEF3, ARHGEF6, ARHGEF9, ARID1B, ARL10, ARL15, ARL6IP5, ARMC10, ARMC8, ARMH3, ARNT2, ARSI, ASAP2, ASCC2, ASNS, ASTN2, ATF6, ATF6B, ATF7-NPFF, ATG7, ATN1, ATP10A, ATP10D, ATP2B4, ATP2C1,
ATP8B1, ATPAF1, ATXN1, B3GLCT, B4GALT1, BAALC, BAZ2B, BBS5, BBS9, BCAS3, BCAT1, BCKDHB, BCL2, BDKRB1, BDKRB2, BIRC6, BMERB1, BMP1, BMPER, BMPR1B, BNC2, BOC, BORCS5, BRD9, BTBD19,
BTBD9, C2CD2, C2orf76, C3orf52, C6orf141, CA12, CA5B, CABIN1, CACHD1, CACNA1A, CACNA1C-IT2, CACNA2D1, CADPS, CADPS2, CALCOCO2, CAMK1D, CAPN2, CAPZB, CARNMT1, CASK, CASP12, CASP4LP, CAV1, CCBE1, CCDC102B,
CCDC122, CCDC169, CCDC169-SOHLH2, CCDC80, CCDC88A, CCN2, CCN3, CD274, CD276, CD58, CD82, CDCP1, CDH13, CDH2, CDH4, CDK14, CDK15, CDK5RAP2, CDKAL1, CDKL5, CDYL2, CEBPB, CEMIP, CENPP, CEP295,
CEP57, CHAC1, CHRM3, CHST11, CHST2, CHSY3, CHTOP, CIP2A, CKMT2-AS1, CLCN5, CLDN22, CLEC16A, CLIP2, CLMP, CLPB, CLSTN1, CMIP, CMKLR1, CMKLR2, CMYA5, CNIH3, CNNM1, CNOT4, CNTNAP1, COA1,
COA6, COG5, COL13A1, COL15A1, COL18A1, COL1A2, COL23A1, COL24A1, COL27A1, COL4A1, COL4A2, COL5A3, COL6A1, COL6A3, COL7A1, COLEC12, COLGALT1, COP1, CORO2B, CPD, CPEB1, CPED1, CPPED1, CPQ, CPSF2,
CPXM1, CPXM2, CPZ, CRADD, CREB3L2, CREB5, CRIP2, CRTC1, CRYBB2P1, CRYBG1, CRYZL2P, CSDE1, CSF1, CSMD2, CSPG4, CSTPP1, CTBP2, CTDSP2, CTIF, CTSK, CUEDC1, CUX1, CWC27, CXCL8, CYB5R5,
CYP27C1, CYTOR, DAP, DAPK2, DCAF1, DCBLD1, DCHS1, DCLK1, DCLK2, DCTN6, DDIT3, DDR2, DDX60, DENND1A, DENND2A, DENND3, DENND5A, DGKE, DGKI, DGLUCY, DHDDS, DHX34, DIP2C, DIPK1A, DKK3,
DLEU7-AS1, DLGAP4, DLL4, DNAAF9, DNAL1, DNER, DNM1, DNM3, DNMT1, DOCK1, DOCK10, DOCK11, DOCK2, DOCK4, DOP1B, DPF3, DPP4, DPP4-DT, DPT, DPYD, DSEL, DST, DTNA, DUSP5, DUSP7,
DYRK4, DZIP1, E2F6, E2F7, EBF1, ECE1, ECHDC1, ECPAS, EEPD1, EGFR, EGR1, EHD3, EIF4G3, ELF4, ELK3, ELN, ELOVL2, ELOVL5, ELP4, EML1, ENOX1, ENOX2, ENPP1, EP400, EPHB1,
EPHB2, EPN2, EPS15, ERAP1, ERC1, ERF, ERI3, ERLIN1, ERP44, ERRFI1, ERVK3-1, ESM1, ETFDH, ETS2, ETV4, ETV6, EVC, EVL, EXOC6, EXOC7, EXT1, EXTL2, EYA3, F3, FAF1,
FAM107B, FAM114A1, FAM167A, FAM168A, FAM180A, FAM20A, FAM20C, FAM219A, FAP, FAR2, FARS2, FBLIM1, FBLN5, FBLN7, FBN1, FBXL7, FBXO44, FBXW4, FBXW8, FCRLA, FCRLB, FENDRR, FER, FGD1, FGF1,
FGF2, FHOD3, FILIP1, FLJ12825, FLNA, FLNB, FLOT1, FMN1, FMN2, FMNL2, FN1, FNBP1, FNBP1L, FNDC3A, FNDC3B, FNIP1, FOCAD, FOS, FOXC2, FOXD1, FOXL1, FOXP4, FRAS1, FRMD3, FRMD4A,
FRYL, FSTL1, FTO, FUT8, FZD8, GALNT10, GALNT14, GALNT16, GALNT18, GALNT2, GALNT4, GALNT6, GAS6, GATAD2A, GATD3, GEM, GLI1, GLI2, GLI3, GLIPR1, GLIS3, GLUD1, GLYCTK, GMDS, GNAL,
GNAQ, GOLIM4, GOLM2, GPBP1, GPC6, GPHN, GPM6B, GPR176, GPR68, GPS2, GRAMD1B, GRB10, GREM2, GRIA1, GRIA3, GRIN2D, GRK5, GRP, GUCY1A2, H1-0, HARS1, HAS2, HDAC4, HECTD4, HECW1,
HERC1, HERC6, HERPUD1, HES1, HGF, HHIPL1, HIBADH, HIC1, HIF3A, HIP1, HIPK2, HIPK3, HIVEP2, HK2, HLX, HMCN1, HMGA2, HOOK3, HPCAL1, HRH1, HS2ST1, HS3ST3A1, HS3ST5, HSD17B12, HSP90B1,
HSPA5, HSPB6, HYCC1, HYOU1, ID4, IDH3G, IFRD1, IFT172, IFT27, IFT88, IGF1R, IGF2, IGF2BP2, IGF2BP3, IGF2R, IGFBP3, IGFBP5, IKBKB, IL13RA1, IL13RA2, IL17RC, IL1R1, IL32, IL4R, INHBA,
INKA1, INSYN2B, IQCB1, IQGAP1, IRAG1, ISM1, ITFG1, ITGA10, ITGA11, ITGA2, ITGA3, ITGA4, ITGA5, ITGA6, ITGA8, ITGB3, ITGB5, ITPR3, ITPRIP, JAK1, JAM2, JOSD1, JPH2, JUN, JUND,
KALRN, KCNAB2, KCNC4, KCNE4, KCNIP3, KCNJ15, KCNK2, KCNMA1, KCNQ5, KCNS3, KCNT2, KCTD9, KDELR3, KIAA1217, KIAA1549L, KIDINS220, KIF18A, KIRREL1, KIRREL3, KISS1, KIT, KITLG, KLHL29, KRT34, LAMA1,
LAMA2, LARGE1, LARP1, LARS1, LAS1L, LDB2, LDLRAD3, LETM2, LGALS1, LGR4, LIMCH1, LIMD1, LIMS3, LIN7A, LINC00327, LINC00517, LINC00578, LINC00662, LINC00673, LINC00856, LINC01204, LINC01278, LINC01397, LINC01776, LINC02802,
LMBR1, LMNA, LNPEP, LOC100288637, LOC105369187, LOC105372522, LOC124904154, LOC401312, LOX, LOXL1, LOXL2, LOXL3, LPAR3, LPCAT3, LPIN1, LPP, LPXN, LRIG1, LRP1, LRP11, LRP1B, LRP8, LRRC15, LRRC58, LSAMP,
LTBP1, LTBP2, LURAP1L, LYPD1, LYST, MACF1, MACROD1, MACROH2A1, MAD1L1, MAF, MAGI1, MAGI2, MALL, MAML2, MAML3, MAMLD1, MAN1A1, MANBA, MANF, MAP1B, MAP3K3, MAP3K5, MAP3K7CL, MAP4, MAP4K4,
MAPK8IP3, MAPRE3, MARCHF3, MARCHF4, MARK3, MASP1, MAST2, MAST4, MATN2, MAX, MBNL2, MC4R, MCC, MCUB, MDC1, MDFIC, ME3, MECR, MED14, MED22, MED27, MEDAG, MEF2C, MEG3, MEIS1,
MEMO1, MEOX2, MET, METTL25, METTL4, MFAP2, MGAT5, MGLL, MGMT, MICAL1, MICAL2, MICALL1, MID1, MINDY4, MIR100HG, MIR138-1, MIR31HG, MIR4435-2HG, MLPH, MMP1, MMP14, MMP3, MOGS, MON2, MPI,
MRC2, MRGPRF, MSC-AS1, MSI2, MSRA, MSX1, MSX2, MTBP, MTHFD1, MTMR10, MTOR, MTREX, MXRA7, MYEOV, MYH10, MYLK, MYO10, MYO18A, MYO1D, MYO1E, MYO5A, MYO9B, MYOF, NAB2, NAGK,
NAGLU, NALF1, NANP, NAV1, NAV2, NBAS, NBDY, NBEA, NCALD, NCAPH2, NCKAP5, NCOA2, NCOA6, NCOR1, NCOR2, NDUFAF2, NECTIN1, NECTIN3, NEGR1, NEK6, NEO1, NET1, NETO1, NFASC, NHLRC2,
NHS, NHSL1, NHSL2, NIBAN2, NID1, NIPAL3, NKX2-6, NLGN4Y, NLRC5, NME7, NMI, NOD1, NOG, NOTCH3, NPAS2, NPAT, NPDC1, NPHP3, NPR3, NR2F1-AS1, NR2F2-AS1, NRDE2, NREP, NRP1, NRP2,
NSFL1C, NSMCE1, NSUN5P1, NTM, NTN4, NTNG1, NUCB2, NUMB, NUP188, NUP214, OAF, ODF2, OLFML2B, OPA1, OPCML, OPHN1, ORC3, OSBPL8, OSGIN2, P3H1, P3H2, P4HA3, PABIR3, PACS1, PAK3,
PALM2AKAP2, PAMR1, PAPPA, PAQR5, PARP11, PARP4, PARVA, PARVB, PAX8-AS1, PAXIP1, PBX1, PBX3, PCBD2, PCDH10, PCDH18, PCDHGB3, PCDHGB7, PCED1B, PCNX2, PCOTH, PCSK5, PDCD1LG2, PDE8A, PDGFC, PDGFRA,
PDGFRB, PDIA3, PDIA4, PDIA5, PDLIM5, PDLIM7, PDSS2, PEAK1, PEPD, PGLS-DT, PGM3, PGM5, PHACTR1, PHKB, PI4KA, PIAS2, PIBF1, PID1, PIGL, PIP4K2A, PITPNC1, PITPNM1, PITPNM3, PITX1, PITX1-AS1,
PKP4, PLAGL1, PLAT, PLAU, PLAUR, PLCB4, PLCG2, PLCXD3, PLEKHA2, PLEKHA6, PLEKHO1, PLPP3, PLPP4, PLXNA2, PLXNC1, PMEPA1, POC1A, POC1B, POC1B-GALNT4, PODN, PODXL, POLA1, POLD3, POLR2J2, POSTN,
POU2F2, POU6F1, PPCDC, PPFIBP1, PPM1K, PPP2R3A, PPP2R3C, PPP6R3, PPWD1, PRDM10, PRDX6-AS1, PRELID2, PRH1-TAS2R14, PRICKLE2, PRKAR2B, PRKG1, PRKG2, PRKN, PRORP, PRR4, PRRC2A, PRRX1, PRSS3, PRTFDC1, PSD3,
PSD4, PSG2, PSG4, PSME4, PTGER3, PTGS1, PTGS2, PTK2, PTPN13, PTPN14, PTPN18, PTPRD, PTPRE, PTPRF, PTPRG, PTPRK, PTPRM, PTPRN, PTPRS, PWWP3A, PXDN, PXN, PYGO2, QPCT, QTMAN,
R3HDM1, RAB11FIP3, RAB12, RAB27A, RAB31, RAB3GAP2, RABGAP1L, RAD18, RAD51B, RAD54B, RALGPS1, RAP1B, RASGRF2, RBM19, RBM3, RBM33, RBM41, RBMS3, RCAN1, RCAN2, RCBTB2, RCN3, RECK, REV3L, RFTN1,
RFX8, RGCC, RGMB, RGMB-AS1, RGS17, RGS4, RGS7, RHOQ, RIN3, RING1, RIPK1, RIPOR3, RNF121, RNU5F-1, RNU7-1, RNVU1-6, ROBO1, ROBO2, ROR1, RPGR, RPS6KA3, RPS6KC1, RPSAP52, RPTOR, RRBP1,
RRP1B, RSPO3, S100A16, SACS, SALL1, SAMD11, SAMD12, SAMD3, SAMD5, SASH1, SATB2, SCFD2, SCLT1, SCN1B, SCN9A, SCUBE3, SDC3, SDCCAG8, SDF2L1, SEC24D, SEMA3A, SEMA3C, SEMA5A, SEMA6D, SEMA7A,
SEPTIN7P2, SEPTIN9, SERGEF, SERINC5, SERPINB10, SERPINB7, SERPINE1, SERPINE2, SERPINH1, SESN3, SETBP1, SETD5, SF3A3, SGCD, SH2B3, SH2D5, SH3D19, SH3KBP1, SH3PXD2A, SH3PXD2B, SH3RF1, SH3RF3, SHC3, SHISA5, SIK3,
SIL1, SIPA1L1, SIPA1L2, SIPA1L3, SLC14A1, SLC15A3, SLC16A2, SLC16A7, SLC1A2, SLC20A1, SLC24A3, SLC25A13, SLC25A32, SLC2A13, SLC35H1, SLC36A4, SLC38A12, SLC38A5, SLC39A10, SLC39A11, SLC49A3, SLC4A8, SLC6A6, SLC7A1, SLC7A14,
SLC8A1, SLC9A6, SLC9A7, SLCO2A1, SLCO3A1, SLCO4A1, SLFN11, SLIT2, SLIT3, SLX4IP, SMCHD1, SMG6, SMPDL3A, SMURF2, SMYD3, SNAP25, SNCAIP, SND1, SNHG31, SNORA38, SNORD48, SNPH, SNRPN, SNTG1, SNURF,
SNX25, SOCS2-AS1, SOHLH2, SP2, SPATA13, SPCS2, SPECC1, SPECC1L-ADORA2A, SPHK1, SPHKAP, SPOCD1, SPOCK1, SPRY2, SPRY4, SPRY4-AS1, SRGAP1, SRP54, SRPX, SRPX2, SRRM2, SSBP2, SSC5D, SSH1, ST3GAL1, ST3GAL2,
ST6GALNAC5, ST8SIA2, STAC, STAG1, STAM2, STARD5, STARD9, STC1, STC2, STT3A, STT3B, STX8, STXBP5-AS1, SULF1, SVIL, SYNE1, SYNE2, SYNE3, SYNJ2, SYNPO2, SYPL2, SYT14, TACR1, TAPBPL, TATDN1,
TBC1D1, TBC1D19, TBC1D22B, TBC1D5, TBC1D8B, TBL1X, TBL2, TBX2, TBX5, TCF7, TCIM, TEAD3, TENM2, TENM3, TENM4, TENT5C, TFAP2C, TFE3, TFPI, THBS2, THBS3, THEMIS2, THRB, THSD4, THTPA,
TIMP2, TIMP3, TIPE1, TLE4, TLN2, TM9SF4, TMCO4, TMEM106A, TMEM117, TMEM135, TMEM158, TMEM164, TMEM168, TMEM200A, TMEM44, TMEM47, TMEM51, TMPPE, TMTC1, TMTC2, TNC, TNFAIP6, TNFRSF11B, TNFRSF19, TNFRSF1B,
TNFRSF6B, TNIK, TNRC6C, TNS1, TOLLIP, TOM1L2, TOP3A, TOP6BL, TOX, TP53I11, TPP2, TPST1, TPST2, TPTEP1, TRAF3, TRAK1, TRAPPC12, TRAPPC9, TRDMT1, TRERF1, TRHDE, TRIM55, TRIO, TRMT2B, TRPS1,
TRPV4, TSEN2, TSHZ3, TSPAN5, TSPAN9, TTC23, TTC28, TTC3, TTC7B, TTLL5, TTYH3, TUBA1B, TUBB2A, TWIST2, UACA, UBAC2, UBASH3B, UBE2E2, UBE2V1, UBL7-DT, UBR4, UGGT1, UGGT2, UMAD1, UNC13B,
UNC5B, USP25, USP53, USP9X, UST, UVRAG, VAC14, VASN, VAT1L, VAV2, VCAN, VCL, VDR, VEGFC, VEPH1, VTI1A, VWA8, WASF2, WASHC5, WBP2, WDR41, WFDC1, WHRN, WIPF1, WIPI1,
WNK1, WNT5B, WWC3, XBP1, XDH, XPR1, XRRA1, XYLT1, XYLT2, ZBTB20, ZC3H11A, ZC3H11B, ZCCHC14, ZCCHC24, ZEB1, ZFAND3, ZFAT, ZFHX4, ZHX2, ZHX3, ZMIZ1, ZMIZ2, ZMYM4, ZMYM6, ZNF25,
ZNF385D, ZNF438, ZNF469, ZNF516, ZNF521, ZNF536, ZNF618, ZNF70, ZNF703, ZNF710, ZNF75D
